CPC008 PC3 24H-ncgc00182380-01-10.0
Homo sapiens, Enrichr library LINCS L1000 Chem Pert

Set type: genes differentially expressed after treatment with a drug or compound
Resource: https://clue.io/

Up-regulated or higher (52):
- KCNJ12 (potassium inwardly rectifying channel subfamily J member 12)
- SYNGR3 (synaptogyrin 3)
- BCL10 (BCL10 immune signaling adaptor)
- ALDH3A1 (aldehyde dehydrogenase 3 family member A1)
- CASP1 (caspase 1)
- COX7C (cytochrome c oxidase subunit 7C)
- ERAP1 (endoplasmic reticulum aminopeptidase 1)
- FN1 (fibronectin 1)
- HOMER2 (homer scaffold protein 2)
- STAT1 (signal transducer and activator of transcription 1)
- ISG20 (interferon stimulated exonuclease gene 20)
- CGGBP1 (CGG triplet repeat binding protein 1)
- TAFAZZIN (tafazzin, phospholipid-lysophospholipid transacylase)
- ARL2BP (ARF like GTPase 2 binding protein)
- EMC7 (ER membrane protein complex subunit 7)
- DTNB (dystrobrevin beta)
- APEH (acylaminoacyl-peptide hydrolase)
- PTK2B (protein tyrosine kinase 2 beta)
- ERG (ETS transcription factor ERG)
- AKT1 (AKT serine/threonine kinase 1)
- GNAI3 (G protein subunit alpha i3)
- CBLL1 (Cbl proto-oncogene like 1)
- TANK (TRAF family member associated NFKB activator)
- BNC2 (basonuclin zinc finger protein 2)
- B3GALT1 (beta-1,3-galactosyltransferase 1)
- GNAS (GNAS complex locus)
- DPM2 (dolichyl-phosphate mannosyltransferase subunit 2, regulatory)
- CREB1 (cAMP responsive element binding protein 1)
- POLD4 (DNA polymerase delta 4, accessory subunit)
- CAPZA2 (capping actin protein of muscle Z-line subunit alpha 2)
- ASGR2 (asialoglycoprotein receptor 2)
- APOC4 (apolipoprotein C4)
- ASB4 (ankyrin repeat and SOCS box containing 4)
- TNK2 (tyrosine kinase non receptor 2)
- DIPK2B (divergent protein kinase domain 2B)
- CYP2R1 (cytochrome P450 family 2 subfamily R member 1)
- ANXA7 (annexin A7)
- SMC1A (structural maintenance of chromosomes 1A)
- CEP104 (centrosomal protein 104)
- EIF4ENIF1 (eukaryotic translation initiation factor 4E nuclear import factor 1)
- CSHL1 (chorionic somatomammotropin hormone like 1)
- BCLAF1 (BCL2 associated transcription factor 1)
- CDKN2D (cyclin dependent kinase inhibitor 2D)
- CPA2 (carboxypeptidase A2)
- BRCA2 (BRCA2 DNA repair associated)
- CCKAR (cholecystokinin A receptor)
- EHD1 (EH domain containing 1)
- BCKDK (branched chain keto acid dehydrogenase kinase)
- SNHG20 (small nucleolar RNA host gene 20)
- AZGP1P1 (AZGP1 pseudogene 1)
- CRBN (cereblon)
- CDHR1 (cadherin related family member 1)

Down-regulated or lower (37):
- ALDH9A1 (aldehyde dehydrogenase 9 family member A1)
- ALDOA (aldolase, fructose-bisphosphate A)
- ANAPC5 (anaphase promoting complex subunit 5)
- ATP2A3 (ATPase sarcoplasmic/endoplasmic reticulum Ca2+ transporting 3)
- ATXN1 (ataxin 1)
- AURKA (aurora kinase A)
- BHLHE40 (basic helix-loop-helix family member e40)
- BRD3OS (BRD3 opposite strand)
- CAD (carbamoyl-phosphate synthetase 2, aspartate transcarbamylase, and dihydroorotase)
- CCDC30 (coiled-coil domain containing 30)
- CD209 (CD209 molecule)
- CD4 (CD4 molecule)
- CLEC1B (C-type lectin domain family 1 member B)
- COL4A3 (collagen type IV alpha 3 chain)
- COX7A2 (cytochrome c oxidase subunit 7A2)
- CRYBB1 (crystallin beta B1)
- CYP2A7P1 (cytochrome P450 family 2 subfamily A member 7 pseudogene 1)
- DTNA (dystrobrevin alpha)
- FBXO11 (F-box protein 11)
- GABBR1 (gamma-aminobutyric acid type B receptor subunit 1)
- HAVCR1 (hepatitis A virus cellular receptor 1)
- IL22RA1 (interleukin 22 receptor subunit alpha 1)
- JMJD6 (jumonji domain containing 6, arginine demethylase and lysine hydroxylase)
- KCNK15 (potassium two pore domain channel subfamily K member 15)
- LSM14A (LSM14A mRNA processing body assembly factor)
- MAPKAPK2 (MAPK activated protein kinase 2)
- MARS1 (methionyl-tRNA synthetase 1)
- MPP3 (MAGUK p55 scaffold protein 3)
- NRAS (NRAS proto-oncogene, GTPase)
- NRP1 (neuropilin 1)
- NUP133 (nucleoporin 133)
- PCMT1 (protein-L-isoaspartate (D-aspartate) O-methyltransferase)
- PLPP3 (phospholipid phosphatase 3)
- POP4 (POP4 ribonuclease P/MRP subunit)
- PPP1CA (protein phosphatase 1 catalytic subunit alpha)
- TRAPPC6A (trafficking protein particle complex subunit 6A)
- TRIM2 (tripartite motif containing 2)
